Gene list: CPC006 MCF7 24H-elesclomol-10.0
Species: Homo sapiens
Database: Enrichr library LINCS L1000 Chem Pert
Set type: genes differentially expressed after treatment with a drug or compound
Resource: https://clue.io/

Up-regulated or higher (61):
ABAT, ABCA1, ALDH3A1, ALDOB, ANKRD12, APOE, ASRGL1, ATP5F1D, B3GALT1, BNC2, C12orf43, CACNA1I, CACNG4, CACNG5, CALM1, CAPG, CASKIN2, CCDC25, CCR9, CD81, CDHR1, CEP104, CEP76, CLDN7, CLN3,
DDX18, DICER1, DTL, EDA, EIF1B, ENDOU, EP300, ERGIC3, ERLIN1, ESR1, FBL, GAPDH, HEMK1, HNF4G, HOMER2, IGHM, INVS, IQGAP1, LOC100170939, NOC2L, OR10J1, PGAM1, PKP3, PMM2, PNP,
PTGES, PTK2B, RAD50, RPAP1, RPS6KB1, SH3BP5, SYNGR3, TMEM258, UBQLN2, USP14, ZNF586

Down-regulated or lower (74):
ACOX1, ACTB, ADAM5, ADAMTS2, AMD1, ANKRD13C-DT, ANKRD2, ANKRD36BP2, ANXA5, APAF1, ARL1, ARL6IP4, ASB1, ATP8B4, BBIP1, BTN3A1, C2CD2, CD47, CD80, CD84, CD86, CDC16, CDKL5, CMA1, CNIH1,
CNOT3, COCH, COL5A1, COPS7B, COPS8, CPSF7, DAXX, DNAJB5, DPT, FGF18, FKBP15, FXYD3, GABBR1, GABRA5, GFI1B, GINS3, GMNN, GNPAT, GPATCH3, GPLD1, GPM6A, GRK3, GUCY1A2, HROB, IFI44L,
IGFALS, IGFBP1, IKBKB, IL27RA, ITGB5, KIFBP, KYAT3, LAMP1, NENF, NET1, OXCT1, PDE4DIP, PRUNE1, PTPN21, QKI, RSRP1, SLC39A4, STAT5B, SYNRG, TOR1A, TRAPPC6A, WASF3, WIPF2, ZKSCAN4
